14d TMD
Rattus norvegicus, Enrichr library TG GATES 2020

Set type: genes differentially expressed in rat or human cells and tissues after a compound
Resource: https://toxico.nibiohn.go.jp/english/

Genes (362):
Aadac, Aatf, Abca8, Abcc3, Abcc6, Abcg5, Abhd2, Abtb3, Acat1, Ackr4, Acmsd, Acsm2, Adck2, Adck5, Adgrv1, Adss1, Agpat3, Agtr1a, Agxt, Aifm2, Akr1d1, Akr7a3, Aldh1a1, Aldh1a7, Aldh1l2,
Amacr, Ano7, Apbb3, Apoa4, Apol7a, Apol9a, Aqp1, Arhgef28, Arl4d, Arpc4, As3mt, Atp11a, Atp2b2, B4galt5, Bcar3, Bcl2l11, Bmf, Bmp4, Brcc3, C7h8orf33, Ca2, Ca3, Cadps2, Calml4, Calr3,
Ccdc66, Ccdc80, Ccnd1, Ccng1, Cd38, Cdkn1a, Cirbp, Cmpk2, Coa7, Crebzf, Crot, Cryl1, Csad, Csrp1, Ctdspl, Cxcl12, Cyfip2, Cyp2d4, Cyp2t1, Cyp2u1, Cyp3a23-3a1, Cyp4f6, Cyth3, Dab1, Dab2,
Dact2, Dennd1b, Dhfr, Dhrs13, Dhx58, Dmap1, Dnaja1, Dnajc22, Dnajc24, Dnajc30, Dolk, Ednrb, Efna5, Eid1, Eif1-ps3, Elk4, Eloc, Enc1, Epcam, Epha3, Ephb6, Ephx1, Epm2aip1, Eps8l2, Fabp7,
Fam3c, Fam89a, Fam98b-ps1, Fcgr3a, Fer1l5, Fitm2, Fmo5, Foxk2, Fpgs, Frzb, Gadl1, Galc, Gbp7, Gck, Gfra3, GM13377, Gss, Gsta3, Gtf3a, Gucy1b2, Gulo, H1f0, Hdac2, Hdhd3, Hectd1,
Hes6, Hmgcr, Hnrnpa2b1, Hnrnpd, Hsd17b7, Icoslg, Id2, Idi1, Ifit2, Ifit3, Igf2bp3, Igfbp3, Igll2, Il1b, Il2rg, Ildr2, Inhba, Inhbc, Inhbe, Insig2, Irf9, Irs3, Jam2, Jchain, Jrk,
Jun, Kcnk5, Kdr, Klhl24, Krt79, Krt87, Kxd1, Lclat1, Lect2, Lgals3, Lgsn, Lin7a, Lipc, LOC100912167, LOC102546432, LOC102546766, LOC102550824, LOC102552625, LOC102554026, LOC102554630, LOC102557498, LOC501038, Lox, Lpar6, Lyve1,
Mab21l3, Manba, Mbnl3, Mcpt1, Mcrip2, Mcts2, Mdm2, Mgst2, Mims2, Mmd2, Mnd1, Mpeg1, Msi2, Msmo1, Mtmr7, Mtrr, Mup4l1, Mx2, Mybl1, Nbn, Ndufaf1, Nectin3, Nipal2, Nme3, Nmrk1,
Nox4, Nr1i3, Nrep, Nrg1, Nsdhl, Nucb2, Nudt16, Nupr1, Obp3, Olr59, Omd, Otub2, Papss2, Paqr9, Parp9, Pdzph1, Pgcka1, Phf19, Phf7, Phldb2, Pik3c2g, Pkp2, Plaa, Plekhb1, Plin2,
Plpp3, Pnisr, Pnpla3, Pomk, Poteml2, Ppia, Ppp2r1b, Ppp2r2a, Prelid2, Prkaca, Prkcz, Prodh1, Prpf4b, Prss32, Prtg, Pspc1, Pter, Ptgfr, Ptgis, Ptprb, Ptprd, Ptprf, R3hdm2, Rab32, Rab34,
Rab9a, Rabep1, Rad51b, Ranbp17, Rbm33, Rbp7, Rcan2, Rdh5, Reep6, RGD1559600, Rhobtb1, Rin2, Rmdn2, Rnase4, Rnf170, Rprm, Rsrc2, RT1-S3, Sat2, Sbspon, Scrn2, Scrn3, Sdsl, Sec14l2, Sec22a,
Sgk1, Sgk3, Sgpl1, Sik2, Slain2, Slc10a2, Slc13a2, Slc13a3, Slc13a4, Slc16a6, Slc22a25, Slc22a4, Slc22a7, Slc22a8, Slc25a21, Slc34a2, Slc38a3, Slc39a4, Ca1, Slc41a2, Slc43a1, Slc60a2a, Slc6a6, Slc7a7, Slco1a6,
Slpi, Smagp, Smtn, Snrpa1, Snx10, Son, Spc24, Spink1, Sqle, Sri, Srsf1, Srsf2, Stac3, Stambpl1, Steap3, Sub1, Sult1c2a, Sult2a6, Taf11l1, Tardbp, Tasor, Tc2n, Tfrc, Thoc5, Thumpd1,
Timm21, Tmed9, Tmem131, Tmem176a, Tmem177, Tmem203, Tmem79, Tmem97, Tob1, Tom1l2, Tomm6, Topbp1, Tp53rka, Tprn, Tpst1, Traf6, Trib1, Trim2, Tsc22d1, Tspan3, Tusc3, Ufl1, Ugt2b1, Ugt2b34, Ugt2b34l1,
Usp18, Vcf2, Vnn1, Vps37b, Xbp1, Xiap, Xkr8, Yeats4, Zan, Zfp266, Zfp386, Zfp612
